Organism: Mus musculus
Source: Enrichr library HDSigDB Mouse 2021
Set type: gene signatures collected for Huntington's disease research
Resource: https://www.hdinhd.org/

Genes (40):
Col4a2, Igsf9b, Lama2, Daam2, Enpep, Col4a1, Slc2a13, Ksr1, Itih5, Clec2l, Anpep, Ctnnb1, Pmpca, Slc30a9, Dmac1, Retreg1, Lama4, Npc1, Tinagl1, Lama1, Lamc1, Slc43a2, Lzic, Mtres1, Bcam,
Ggt1, Slc1a5, Lamb2, Exog, Myh11, Lama5, Mia3, Rps6, Ndufb5, Yars2, Atp8a2, Nid1, Aktip, Tstd3, Hspg2

Set: Striatum Protein Module pM48 (Darkslateblue) PMID26900923
Study: PMID:26900923
